# BRD-K78978845

Organism: Homo sapiens
Source: Harmonizome dataset LINCS L1000 CMAP Chemical Perturbation Consensus Signatures
Set type: small molecule perturbation
Association: gene-small molecule associations by differential expression of gene following small molecule perturbation
Measurement: gene expression by L1000 assay

Increased expression (45):
TLK2 CKMT2 TULP4 RGS6 NPRL2 COX6A2 ACTN2 SRCAP METTL22 RNF8 DEXI MTSS1 ZNF106 ENO3 SERPING1 NUBP1 PPP1R1A PARP2 PANX1 QPRT ANKRD2 LAG3 CHAT ITGA7 RAD54L2
TMEM87A MSRB2 BTN3A2 MYL2 ECI1 TTN MYOZ1 ARPP19 KLHL41 ATP2A1 MYH7 USP7 CACNG1 DIXDC1 ACTA1 ECM1 CREBBP ZNF263 C1R ACSL1

Decreased expression (55):
- TM4SF20 (transmembrane 4 L six family member 20)
- CDHR2 (cadherin related family member 2)
- CCDC68 (coiled-coil domain containing 68)
- SRC (SRC proto-oncogene, non-receptor tyrosine kinase)
- DHX32 (DEAH-box helicase 32 (putative))
- UNC13A (unc-13 homolog A)
- SEMA3D (semaphorin 3D)
- GPA33 (glycoprotein A33)
- AFP (alpha fetoprotein)
- ZDHHC14 (zDHHC palmitoyltransferase 14)
- SLC2A8 (solute carrier family 2 member 8)
- SI (sucrase-isomaltase)
- EVI5 (ecotropic viral integration site 5)
- ZDHHC8BP (ZDHHC8B, pseudogene)
- CD96 (CD96 molecule)
- PRPF4 (pre-mRNA splicing tri-snRNP complex factor PRPF4)
- ZNF613 (zinc finger protein 613)
- NIPAL3 (NIPA like domain containing 3)
- SPATA7 (spermatogenesis associated 7)
- XRCC3 (X-ray repair cross complementing 3)
- CXADR (CXADR cell adhesion molecule)
- FCGBP (Fc gamma binding protein)
- CCRL2 (C-C motif chemokine receptor like 2)
- ZNF155 (zinc finger protein 155)
- LAMB4 (laminin subunit beta 4)
- TBX6 (T-box transcription factor 6)
- MYO1A (myosin IA)
- SPRED2 (sprouty related EVH1 domain containing 2)
- CD302 (CD302 molecule)
- GABRB3 (gamma-aminobutyric acid type A receptor subunit beta3)
- MEP1A (meprin A subunit alpha)
- QPCT (glutaminyl-peptide cyclotransferase)
- TBXT (T-box transcription factor T)
- KLF3 (KLF transcription factor 3)
- ADO (2-aminoethanethiol dioxygenase)
- CHGA (chromogranin A)
- DSPP (dentin sialophosphoprotein)
- SPINT2 (serine peptidase inhibitor, Kunitz type 2)
- GYPE (glycophorin E (MNS blood group))
- GP1BB (glycoprotein Ib platelet subunit beta)
- CHST5 (carbohydrate sulfotransferase 5)
- PSMD10 (proteasome 26S subunit, non-ATPase 10)
- ADGRF1 (adhesion G protein-coupled receptor F1)
- FXYD7 (FXYD domain containing ion transport regulator 7)
- MYH15 (myosin heavy chain 15)
- MARCHF6 (membrane associated ring-CH-type finger 6)
- RNF32 (ring finger protein 32)
- PPFIA2 (PPFI scaffold protein A2)
- PRKCH (protein kinase C eta)
- CCL27 (C-C motif chemokine ligand 27)
- HUNK (hormonally up-regulated Neu-associated kinase)
- GABRG3 (gamma-aminobutyric acid type A receptor subunit gamma3)
- MAGEB3 (MAGE family member B3)
- DFFA (DNA fragmentation factor subunit alpha)
- PSMF1 (proteasome inhibitor subunit 1)
